CDH6
Homo sapiens, Harmonizome dataset LINCS L1000 CMAP CRISPR Knockout Consensus Signatures

cadherin 6, type 2, K-cadherin (fetal kidney). This gene encodes a member of the cadherin superfamily. Cadherins are membrane glycoproteins that mediate homophilic cell-cell adhesion and play critical roles in cell differentiation and morphogenesis. The encoded protein is a type II cadherin and may play a role in kidney development as well as endometrium and placenta formation. Decreased expression of this gene may be associated with tumor growth and metastasis. [provided by RefSeq, May 2011] (NCBI Entrez Gene Database, 1004)

Link: https://ncbi.nlm.nih.gov/gene/1004
Set type: gene perturbation
Association: gene-gene associations by differential expression of gene A following perturbation of gene B
Measurement: gene expression by L1000 assay

Increased expression (250):
BMP4, CXCL12, ADO, DNAJA3, HBB, PROM1, CD320, LYZ, CPE, FABP4, PTK2, CEACAM5, BRCA1, HS2ST1, NPY1R, ADIRF, IGFBP5, LMO2, ACAT2, DHCR24, DHRS2, MT1E, ALCAM, OLFM4, CA2,
MFAP5, BGN, TSPAN8, MGP, DKK1, PTPRN2, SPARCL1, FGFR1, EGR2, PIP5K1B, RGS5, LOXL1, ARHGAP29, CEP15, ADRA2A, FST, EIF5A, DLK1, BEX1, CDC20, TMT1A, C7, RAPGEF5, GCA, FILIP1L,
MYBL1, ARID4A, FABP5, SCG5, LSM5, ARMCX1, MT1H, GSTM3, CXCL14, LHFPL6, PLPBP, SPARC, CILP, NR2F1, NID2, MDFIC, PTGER4, ID1, ERLIN2, TSPYL5, PLS3, SERPINA1, MT1HL1, TFF3, ALDH1A1,
OAT, ACKR3, ETNK1, FKBP1B, TMSB15A, MT1F, CDKN2C, S100P, CPVL, CCP110, CD36, CAVIN2, KAZN, PRSS3, BEX4, NMU, CASP10, CCND2, EMP2, CD302, LGALS13, ANXA3, PTGIS, SFRP1, FHL1,
HMGCS1, SLC12A2, RARRES1, ASH2L, ASCL1, TESC, DHCR7, VWF, GMDS, TFF1, GJA1, FBXO5, LRP4, TSPAN7, LAMP5, CST3, PRKAR2B, RUVBL1, TCEAL9, PDGFRA, CEMIP, FCGBP, OIP5, WDR43, CRIP2,
NRN1, POLG2, PDE1A, NR2F2, DCXR, NANS, PLN, FSCN1, MT1G, MYBL2, EAPP, PHLDA1, H2AJ, SPRY1, GPX2, CRYZ, CLU, GPA33, EFEMP1, TCN1, COL14A1, PKP2, KIF18B, PPIF, CCNA2,
KRT8, LIMA1, STK10, KIF15, NTS, CMAHP, SORL1, EPS8, MSMO1, LTF, H2AX, STOML2, SRPX, COLEC11, FBLN5, H2AC25, TRH, PDGFRL, COMP, ECM2, MAGEH1, SNCA, EPCAM, FSTL1, CCN2,
DKK3, CRK, MFAP4, TXNDC9, MSH2, CADPS2, GUSBP3, MARCKS, SYT1, DUOX2, DEFA5, PLIN2, PCP4, CEP170, NTRK2, CHSY1, G0S2, ERI2, ERAP2, VSNL1, THAP10, SEMA3G, NOLC1, ARL6IP1, POLE2,
PAQR4, HOPX, DPYSL3, PLEKHF2, GALNT6, RECK, GPD1L, MPO, C1orf115, ATP8B1, CEACAM6, DDHD2, STK17A, AHR, SAXO6, PLSCR4, FAR2, SAP30, CARHSP1, KHDRBS3, GAS1, RFK, CSTA, RRS1, CXCL6,
DACT1, RET, FUT8, RAP1GAP2, REG1A, RCAN2, MT2A, TCF21, RELN, TSPYL4, F2R, SPTSSA, NHS, EIF4EBP1, DPT, UCHL1, CKS2, JRKL, SLC35A5, JPT2, SH3GLB1, HNRNPM, DEFA4, TACSTD2, NCAPD2

Decreased expression (249):
HSPB1, IFI44L, IFIT1, NCOA3, FIS1, EREG, ISG15, ALOX5AP, ALDH7A1, AUTS2, TGM2, MX1, BPHL, HLA-DQA1, GNAS, OAS1, FTH1, YBX3, PRAME, ABCG1, UFC1, CD14, IFI44, FKBP11, AIM2,
CXCL10, PERP, S100A2, SRD5A1, SERPINB8, DSP, NVL, MBL2, OAS2, LYST, XAF1, COPS7A, TBL1X, USP18, HERC6, IL7R, KYNU, KLHL41, ERBB3, GPRC5A, DAPK1, FOXG1, PLAUR, ENAH, TCL1A,
ACTC1, IGF2BP3, PHYH, RPS4Y1, TNNC1, USP47, IFI6, STC1, IQGAP1, HP, TNNC2, SCGB2A1, ARHGEF12, MUC16, MLPH, WASL, CYP1B1, CTSZ, PON3, PTGES, ADAR, ASS1, ACTA1, GZMH, SRC,
SLC7A11, ALOX5, CCL20, CNPY3, RXRA, TNNT1, KLHDC10, ATP5MF, PHF11, DEGS1, HERC5, ARPP21, AMDHD2, SIRT3, CD163, DNPH1, SHTN1, RPRD2, PHLDA2, RIGI, PAX5, AKAP9, KLRK1, TYMP, VSIG4,
KRT16, ACSL1, C1QA, CPM, GZMA, TFPI2, UPK1B, ABCG2, MPPED2, CSF1R, TNFRSF10B, EIF1AY, TTN, CD9, AK1, STK26, NDRG1, HPR, RBM47, LGALS8, PENK, PRL, PDLIM1, PGGHG, ZFP36L1,
STAT1, MYH3, FCMR, LAMC2, GBP2, RAD23A, DDX60, SCD5, SLC38A4, IRF9, KDM5D, CCR2, CKAP4, VEGFA, NOTCH3, HNMT, GRIA2, OPTN, CKM, PARP4, DDX3Y, IGF2R, MYOZ2, SLN, NR4A2,
CXCL13, ZHX2, NEK7, RBFOX2, BIN1, PAEP, ALDH6A1, DLX5, TLK2, RELB, GNA13, EYA2, PARP12, WNK1, MYL1, SLC1A1, SLC6A15, DOCK4, UBR2, KDM5A, BTN3A1, ZNHIT1, TENM3, TNS3, IFITM3,
CA12, ZNF580, MYBPC2, ZIC1, RFTN1, IDO1, SEPTIN9, INAVA, NAA15, GALNT11, DSE, PRKCA, ABCC3, TSC22D1, CYP4B1, HOMER2, MVP, KLF9, CARMIL1, TUT7, SLPI, BTN2A1, EMX2, MOCOS, ANKRD11,
EIF3E, MEF2C, CLEC2D, PMP22, RAB14, HSPB3, SOX4, SLC2A2, TPM2, CHN1, F13B, TPSAB1, EDF1, ULK1, CFHR4, UGT2B4, G6PC1, MB, ADSL, DENND1B, KRT14, ADH1A, AFM, DYNC1I2, IFITM1,
FCGR2B, RGL1, TRAF5, RAB9A, COCH, ASNS, IFIH1, PMEPA1, CSRP1, IFI16, CHMP3, ZBTB38, GABRB1, TCTN2, GRB14, PEX19, HACD1, CYP2C8, SCGB1D2, PARD3, PTER, VPS45, GBA1LP, HSPB8
